Organism: Homo sapiens
Source: Enrichr library LINCS L1000 Chem Pert
Set type: genes differentially expressed after treatment with a drug or compound
Resource: https://clue.io/

Up-regulated or higher (28):
- IGHM (immunoglobulin heavy constant mu)
- NUDT7 (nudix hydrolase 7)
- BIRC2 (baculoviral IAP repeat containing 2)
- HNF4A (hepatocyte nuclear factor 4 alpha)
- RPN1 (ribophorin I)
- CAPN10 (calpain 10)
- MRPL24 (mitochondrial ribosomal protein L24)
- NAXD (NAD(P)HX dehydratase)
- CALCRL (calcitonin receptor like receptor)
- LOXL1 (lysyl oxidase like 1)
- OXCT1 (3-oxoacid CoA-transferase 1)
- CCT6A (chaperonin containing TCP1 subunit 6A)
- CDKL3 (cyclin dependent kinase like 3)
- RASGRF1 (Ras protein specific guanine nucleotide releasing factor 1)
- VCAM1 (vascular cell adhesion molecule 1)
- ARHGAP12 (Rho GTPase activating protein 12)
- HROB (homologous recombination factor with OB-fold)
- TBC1D1 (TBC1 domain family member 1)
- AMOT (angiomotin)
- G6PC2 (glucose-6-phosphatase catalytic subunit 2)
- PRUNE1 (prune exopolyphosphatase 1)
- CARMIL1 (capping protein regulator and myosin 1 linker 1)
- NUSAP1 (nucleolar and spindle associated protein 1)
- NPAS1 (neuronal PAS domain protein 1)
- SYNE2 (spectrin repeat containing nuclear envelope protein 2)
- ARHGDIB (Rho GDP dissociation inhibitor beta)
- OGDH (oxoglutarate dehydrogenase)
- PEX1 (peroxisomal biogenesis factor 1)

Down-regulated or lower (51):
- DOC2B (double C2 domain beta)
- CLPTM1 (CLPTM1 regulator of GABA type A receptor forward trafficking)
- GNRHR (gonadotropin releasing hormone receptor)
- NPEPL1 (aminopeptidase like 1)
- BSPRY (B-box and SPRY domain containing)
- AICDA (activation induced cytidine deaminase)
- POLD4 (DNA polymerase delta 4, accessory subunit)
- DDR1 (discoidin domain receptor tyrosine kinase 1)
- ST7 (suppression of tumorigenicity 7)
- FTCD (formimidoyltransferase cyclodeaminase)
- ICAM3 (intercellular adhesion molecule 3)
- EDA (ectodysplasin A)
- GABRR2 (gamma-aminobutyric acid type A receptor subunit rho2)
- GABRQ (gamma-aminobutyric acid type A receptor subunit theta)
- GPC4 (glypican 4)
- EXOSC5 (exosome component 5)
- CACNA1I (calcium voltage-gated channel subunit alpha1 I)
- TWF2 (twinfilin actin binding protein 2)
- DKK3 (dickkopf Wnt signaling pathway inhibitor 3)
- ADM (adrenomedullin)
- LAMA3 (laminin subunit alpha 3)
- USP22 (ubiquitin specific peptidase 22)
- BCL7A (BAF chromatin remodeling complex subunit BCL7A)
- RPS6KA1 (ribosomal protein S6 kinase A1)
- SH3BP5 (SH3 domain binding protein 5)
- SEC22B (SEC22 homolog B, vesicle trafficking protein)
- TEDC2 (tubulin epsilon and delta complex 2)
- GABBR1 (gamma-aminobutyric acid type B receptor subunit 1)
- EIF6 (eukaryotic translation initiation factor 6)
- CABIN1 (calcineurin binding protein 1)
- LPGAT1 (lysophosphatidylglycerol acyltransferase 1)
- FOXO1 (forkhead box O1)
- NUP133 (nucleoporin 133)
- STAT3 (signal transducer and activator of transcription 3)
- BCAN (brevican)
- CEBPE (CCAAT enhancer binding protein epsilon)
- DAP (death associated protein)
- CAV1 (caveolin 1)
- CDC40 (cell division cycle 40)
- DDX6 (DEAD-box helicase 6)
- CASP10 (caspase 10)
- C2 (complement C2)
- SESN1 (sestrin 1)
- TIMM9 (translocase of inner mitochondrial membrane 9)
- DPP6 (dipeptidyl peptidase like 6)
- ABHD2 (abhydrolase domain containing 2, acylglycerol lipase)
- CHMP6 (charged multivesicular body protein 6)
- BTN2A2 (butyrophilin subfamily 2 member A2)
- APBA2 (amyloid beta precursor protein binding family A member 2)
- EIF2B3 (eukaryotic translation initiation factor 2B subunit gamma)
- NOSIP (nitric oxide synthase interacting protein)

Gene set: CPC013 MCF7 6H-hy-10161-10.0
